# CSNK1D knockdown 96h A375

Organism: Homo sapiens
Source: Enrichr library L1000 Kinase and GPCR Perturbations
Set type: genes differentially expressed after knockdown, knockout, mutation or overexpression of the named gene
Resource: https://clue.io/

Up-regulated or higher (300):
TCF3, BMP1, PRY, ZNF235, ABCF2, PCDH11X, SIGLEC8, KSR1, TRPC3, GP5, ST6GALNAC2, SMARCA4, CPLANE1, NPAS3, SLC4A10, CFAP68, TEX13A, GRM1, TRMT9B, GCNT4, MTSS2, TNNI3K, NSUN7, FAM13C, BTN2A3P,
KDM5B, CRKL, GTF2E2, LETM1, KIF1C, KRT37, ZFP36, GNG13, B3GALT5, IFNA5, KCNA2, ACRV1, NR2E1, U2AF2, MS4A2, GIGYF2, CEP250, ZNF224, MASP1, HSD17B10, EBNA1BP2, PTCD1, S100A6, VWA8, MADCAM1,
SPAM1, TMC7, KIR3DX1, ADGRV1, IL5RA, CT62, CFAP43, CCDC9, TAS2R4, TEX12, ASMTL-AS1, DMAC2, HS3ST3B1, GLI2, PHLPP1, CHRNA2, KCND2, BCAN, SCAND2P, SLC66A1, BTK, SIGLEC6, PREX2, ATXN3L, ADCY10,
RNF40, HRH2, EPCAM, ZNF324B, NCLN, IQCK, MCC, EDRF1, RFX3, CAMKMT, DRP2, HRH4, LDHB, ABCC5, TNP2, HECTD3, GYPE, TUBA8, LOC100294145, PAPOLG, NR6A1, HTR6, MFAP3L, SMIM2, SLC25A30,
NRG2, RPA1, LRCH1, CRHR2, PSORS1C1, DIAPH2-AS1, CDK5R1, TM9SF4, MPIG6B, CACNA1G, SLC6A9, DRAP1, ZCCHC4, TP53AIP1, ID2B, ZZEF1, SLC2A4, GRIA4, VIM, PAPPA2, TNKS, DHX57, ZNF132, FUT9, ZNF197,
ZNF442, PDGFB, TAS2R7, THPO, TACR1, GPR22, AKIRIN2-AS1, TREH, ZNF428, CDH9, TRPM1, DNASE2B, C16orf95, HERC2P3, IHH, OR10C1, SP3P, RAD50, POLD2, FARS2, NECTIN1, BRMS1, CEP162, RNLS, OPRM1,
TTC22, PRKX, ZNF484, EPB41L5, TRIM3, IFT54, CACNG5, RGS12, HOXB8, OR2H2, RARS2, NPY2R, LOC57399, PMS2P4, NEU3, PRDM16, SPACA1, FNDC8, DENND6B, KLK15, IRS4, MRTFA, CYLC1, MYBBP1A, CLDN18,
RBMY2FP, GPR135, BMP15, MRPL12, CASR, OR7C2, PVT1, OR1A1, SNX13, ACOT11, CYLC2, LHCGR, TMOD2, ADAM3A, IMPG1, GRM7, C11orf16, RBPJL, RS1, ZNF355P, KCNJ6, TYW1, FNDC3A, PPP5C, PAFAH1B3,
LOC100130331, CNTN5, VPS41, ESR1, PGLYRP4, ALOXE3, HES2, CTDSPL, LINC01565, LOC100287483, NFKBIB, PRDM9, TDRD1, IFT38, SUGP2, LINC00837, ODAD2, CYSLTR2, FAM204A, CDC14A, ZNF576, PKD1L1-AS1, BFSP2, ACLY, DHX34,
PRKG2, PSMD9, UCP3, NCR1, CTIF, TAF6L, PLA2G15, GARNL3, FLJ11710, TSPY1, CPSF4, NACA2, MYCBP, TBX1, PUF60, PYCR1, CEP41, ZNF175, HTR5A, TFDP1, ZFYVE26, TLL1, SNTB2, RPS14, CFAP46,
KCNJ13, PAX8, PIK3C3, IL36R, MYO19, OR2B2, SPOUT1, ALAS1, TSBP1, CTNS, RALA, ULBP1, DRD3, LOC51145, RPS6KA6, CRYBA4, WSCD2, DSTYK, MYH14, COPS7B, ID2, EPS15L1, UNKL, CTAGE11P, MTMR8,
RRH, PACC1, KCNE2, PRPF31, AFF2, PLA2G2F, LRRN2, BLCAP, GREB1, IBA57, TP63, NCR2, ANKRD34C, SPATA31C2, TTTY2, DPF3, HPS1, SPATA1, COQ8A, OTUD7B, PIK3R4, ZPR1P1, LCOR, GPC1, ATPAF2

Down-regulated or lower (300):
AAAS, ABCD1, ADAM22, ADAMTS13, ADCK2, ADH5, ADRA1A, AGBL2, AIRE, AKR7A2, ALDOC, ALG12, AMELY, ANKRD36, ANO2, AP4S1, APPBP2, ARID5A, ATF1, ATG10, ATP2B3, BAGE, BBS4, BCL2, BEST1,
BIN3-IT1, BOLA1, BRD7P3, BRME1, BTG4, C10orf95, C5AR2, C8G, CABP1, CACNA1B, CALM2, CAMK2G, CAMKV, CAPN11, CCDC82, CCT8L2, CDC5L, CDH15, CDH8, CDK7, CELSR3, CEP152, CETN3, CFL1, CHMP4A,
CIITA, CNOT9, COASY, COL4A1, COPA, COX5A, CPNE6, CTBS, CXXC4, CYP20A1, CYP2R1, CYP7B1, DKFZP547G183, DLGAP2, DNAJB6, DNAJC8, DRD2, DSCR4, DSN1, DUSP21, ECH1, EDC3, EEF1A1, EEF1G, EGR4,
EIF1, EIF4E, ELOC, ELP6, ENOX2, ENSA, ENY2, EPHA3, ERP44, EXOSC4, EXT1, F10, F7, FANCA, FOXD2, FOXN2, FRMPD1, FRMPD4, G3BP1, GALE, GAPDH, GCM1, GMPPB, GNL3LP1, GNPDA1,
GOLGA2P5, GOLT1B, GPR157, GPR31, GPR39, GUCY1A2, H3C2, H4C1, H4C2, HDAC6, HEYL, HFE, HIGD1B, HIRIP3, HLA-DMA, HLA-DPA1, HLA-DRA, HMGB3P1, HSD17B8, HSF4, ICAM5, IL17A, IL2, ITGA1, ITGAE,
ITIH4, ITPKA, JMJD6, KALRN, KAT6A, KCNAB1, KCNH4, KCNIP2, KIAA0408, KIAA0509, KLF8, KRABD4, KRT19P2, LETMD1, LIN7B, LINC00115, LOC400084, LOC647070, LOC79999, LOXL1, LPAL2, LRRC37A4P, LYRM9, MAP2K1, MAP3K10,
MASP2, MBL2, MCM3AP-AS1, MED14, MED18, METAP1, METTL25B, MIS18A, MLL4, MOB1A, MON2, MORF4L1, MRPS18A, MTM1, MTMR6, MYL9, MYOM2, NCAPH2, NDUFA2, NDUFA6, NIT1, NMUR1, NPDC1, NPFFR1, NR0B2,
NUDT13, NUDT7, NUP214, NYX, OGFR, ONECUT1, OR2J3, OSBPL7, OTULINL, P2RX2, PAN2, PANK4, PARP1, PCNP, PEX19, PFKFB4, PGAM1, PIGV, PIN4, PLEKHA8P1, PLEKHG3, POU3F1, POU4F2, POU6F1, PPFIA2,
PPIA, PPP1R10, PPP2R1B, PRDM11, PREP, PRICKLE3, PRIM1, PRMT8, PROP1, PSMB1, PTGIS, PTPRO, RAMP2, REL, RFX5, RIBC2, RNF41, RNF5, RPA4, RPIA, RPL10, RPL10A, RPL13A, RPL21, RPL23A,
RPL24, RPL29, RPL3, RPL30, RPL35A, RPL36A, RPL37, RPL4, RPL41, RPL9, RPS13, RPS18, RPS24, RPS29, RPS3, RPS3A, RPS4X, RPS5, RPSA, SCAPER, SDF2, SHANK1, SKIL, SLC11A2, SLC18A3,
SLC30A5, SLC38A3, SLC39A1, SMUG1, SNAPC5, SNRPG, SORBS1, SPR, SRF, SSUH2, SSX3, SSX5, ST8SIA3, SUMO1, SYPL1, TAF9, TAFAZZIN, TBCD, TBP, TBX10, TBX4, TBX5, TCEA2, TCP10L3, TFE3,
TGFBR1, TIMELESS, TIMM17B, TMA7, TMBIM4, TMEM109, TMSB10, TNFSF15, TPSD1, TRAF6, TRAFD1, TRIP11, TROAP, TRPV5, TSC22D2, UBQLN4, UPK3A, USP22, VAMP5, XCR1, XPNPEP2, XYLB, YTHDC1, YWHAH-AS1, ZBP1
